Organism: Homo sapiens
Source: Enrichr library LINCS L1000 Chem Pert
Set type: genes differentially expressed after treatment with a drug or compound
Resource: https://clue.io/

Up-regulated or higher (158):
NREP, TM2D3, KIF18B, MLEC, PTPN22, TANC2, TM9SF1, ARHGAP35, SLC30A10, DTNA, AKAP13, CLEC16A, TALDO1, KCNA2, ARID5B, ATP11A, NQO2, BEX4, IGHM, CCKBR, CLDN7, APOE, CORO1A, WNT7A, UTP14A,
HNRNPA3, HNF4G, LILRB3, DCAF11, AURKA, TBC1D1, GTF2E2, CEP72, RPL18, SSTR3, ADH5, PLSCR2, HUS1, PLXDC1, SLC29A1, RPA1, ZNF586, GOSR1, ENTREP3, NPM1, CASP6, PKLR, TCF12, SPAG7, CD44,
WSB2, ST8SIA3, HEMK1, SIRT3, CNMD, ZC3H7B, RREB1, SPN, MYOZ2, PPP2R3B, REX1BD, REEP4, FSTL3, PTMA, HAVCR1, AKAP8L, ITPR1, ARHGAP33, CCND1, RFX1, RIMS2, ATP2B1, AP2S1, EMC7, SPPL2B,
EDA2R, AASS, RFPL2, SIKE1, NPTN, ITM2B, PTPRF, CCL25, TMEM97, PLXNA1, CAPN10, ATP5MJ, BET1, RGS10, GRIK1, HSPH1, JPT2, CBLL1, PAGR1, CDKN2D, C11orf71, SLC38A6, ZNF492, MSX1, LIMK1,
CAPRIN1, JUN, CRTAP, SLC3A2, PODXL, DICER1, DBH, ARHGAP19, PHGDH, RNASEH2A, PPCDC, SLC22A1, PHKB, ATP2B3, GRM5, BAP1, CAV2, ETV2, NPEPL1, C5, CCDC59, SRPK3, SMNDC1, GRK6, LAMB4,
MELK, CACNG5, NABP1, ATP1A1, PRKCI, CPD, HSP90B1, RASGRP2, SOX11, ATP9B, UBQLN2, ASIC2, SPINK2, SUB1, LRPAP1, PRAMEF11, BSPRY, PRCP, UBE2C, NR4A2, CHMP6, NPTX1, GAPDH, BIRC3, DNAAF2,
PTK2B, EN1, FOXC2, TCP10L3, GPR107, ARHGAP22, ARL6IP1, SMC1A

Down-regulated or lower (38):
STAT5B CDK7 NUP133 NRSN2 BAHD1 EVA1B ZDHHC6 C14orf93 OXCT1 ZNF451 BCAT1 CD68 CHD4 GFI1B LBR BBS10 CHD3 ALDH3B1 CD84 HMGN2 DKC1 ELAVL4 ALOX15B GGTLC2 GABRP
KDSR ACSBG1 HESX1 ADGRB3 KRTAP9-9 CIZ1 BLOC1S1 DHX29 SHC1 CDH2 CDK1 NRTN CD55

Set: CPC007 PC3 24H-ncgc00188536-01-10.0
